Organism: Homo sapiens
Source: Harmonizome dataset Tahoe Therapeutics Tahoe 100M Perturbation Atlas
Set type: drug perturbation
Association: gene-drug perturbation associations by differential expression of gene following drug perturbation
Measurement: gene expression by RNA-seq

Increased expression (100):
- HSP90B1 (heat shock protein 90 beta family member 1)
- HSPA5 (heat shock protein family A (Hsp70) member 5)
- NPM1 (nucleophosmin 1)
- ASPH (aspartate beta-hydroxylase)
- LAMB3 (laminin subunit beta 3)
- CANX (calnexin)
- HSP90AB1 (heat shock protein 90 alpha family class B member 1)
- AHNAK (AHNAK nucleoprotein)
- SET (SET nuclear proto-oncogene)
- HNRNPU (heterogeneous nuclear ribonucleoprotein U)
- TTC3 (tetratricopeptide repeat domain 3)
- PTMA (prothymosin alpha)
- HSP90AA1 (heat shock protein 90 alpha family class A member 1)
- HNRNPA2B1 (heterogeneous nuclear ribonucleoprotein A2/B1)
- DNAJC5 (DnaJ heat shock protein family (Hsp40) member C5)
- APP (amyloid beta precursor protein)
- LAMA4 (laminin subunit alpha 4)
- ALCAM (activated leukocyte cell adhesion molecule)
- AGAP1 (ArfGAP with GTPase domain, ankyrin repeat and PH domain 1)
- ANXA2 (annexin A2)
- RPS6 (ribosomal protein S6)
- ENO1 (enolase 1)
- PSD3 (pleckstrin and Sec7 domain containing 3)
- LRRFIP1 (LRR binding FLII interacting protein 1)
- LDHA (lactate dehydrogenase A)
- GBE1 (1,4-alpha-glucan branching enzyme 1)
- GOLGA4 (golgin A4)
- RSL1D1 (ribosomal L1 domain containing 1)
- CTNNA1 (catenin alpha 1)
- UBE2E2 (ubiquitin conjugating enzyme E2 E2)
- CALR (calreticulin)
- IGFBP3 (insulin like growth factor binding protein 3)
- PPP1R15A (protein phosphatase 1 regulatory subunit 15A)
- PCSK5 (proprotein convertase subtilisin/kexin type 5)
- CDK13 (cyclin dependent kinase 13)
- NAP1L1 (nucleosome assembly protein 1 like 1)
- HMGA2 (high mobility group AT-hook 2)
- GOLGB1 (golgin B1)
- YWHAE (tyrosine 3-monooxygenase/tryptophan 5-monooxygenase activation protein epsilon)
- DSG2 (desmoglein 2)
- ANKRD11 (ankyrin repeat domain 11)
- TES (testin LIM domain protein)
- ATAD2 (ATPase family AAA domain containing 2)
- TPM4 (tropomyosin 4)
- EIF3A (eukaryotic translation initiation factor 3 subunit A)
- CALM2 (calmodulin 2)
- PDIA5 (protein disulfide isomerase family A member 5)
- ANXA1 (annexin A1)
- EMP1 (epithelial membrane protein 1)
- LAMC2 (laminin subunit gamma 2)
- SERBP1 (SERPINE1 mRNA binding protein 1)
- HSPD1 (heat shock protein family D (Hsp60) member 1)
- DSPP (dentin sialophosphoprotein)
- OSBPL10 (oxysterol binding protein like 10)
- HNRNPC (heterogeneous nuclear ribonucleoprotein C)
- IGF2BP2 (insulin like growth factor 2 mRNA binding protein 2)
- JMJD1C (jumonji domain containing 1C)
- P4HA1 (prolyl 4-hydroxylase subunit alpha 1)
- RPS8 (ribosomal protein S8)
- EHBP1 (EH domain binding protein 1)
- BZW1 (basic leucine zipper and W2 domains 1)
- RPS2 (ribosomal protein S2)
- AKAP12 (A-kinase anchoring protein 12)
- SH3KBP1 (SH3 domain containing kinase binding protein 1)
- IARS1 (isoleucyl-tRNA synthetase 1)
- GFPT1 (glutamine--fructose-6-phosphate transaminase 1)
- ZSWIM6 (zinc finger SWIM-type containing 6)
- LAMC1 (laminin subunit gamma 1)
- EZR (ezrin)
- HSPA8 (heat shock protein family A (Hsp70) member 8)
- DNAJA1 (DnaJ heat shock protein family (Hsp40) member A1)
- LARP1B (La ribonucleoprotein 1B)
- CD2AP (CD2 associated protein)
- LMAN1 (lectin, mannose binding 1)
- SEC31A (SEC31 homolog A, COPII component)
- SQSTM1 (sequestosome 1)
- PDIA4 (protein disulfide isomerase family A member 4)
- NF1 (neurofibromin 1)
- TMSB4X (thymosin beta 4 X-linked)
- MYL6 (myosin light chain 6)
- RPL14 (ribosomal protein L14)
- PDIA3 (protein disulfide isomerase family A member 3)
- TAF15 (TATA-box binding protein associated factor 15)
- TPM3 (tropomyosin 3)
- SPTBN1 (spectrin beta, non-erythrocytic 1)
- FNDC3B (fibronectin type III domain containing 3B)
- RABGEF1 (RAB guanine nucleotide exchange factor 1)
- TPR (translocated promoter region, nuclear basket protein)
- CD44 (CD44 molecule (IN blood group))
- ARHGAP5 (Rho GTPase activating protein 5)
- EGFR (epidermal growth factor receptor)
- TMF1 (TATA element modulatory factor 1)
- KDM3A (lysine demethylase 3A)
- ECT2 (epithelial cell transforming 2)
- SVIL (supervillin)
- INTS6 (integrator complex subunit 6)
- PDIA6 (protein disulfide isomerase family A member 6)
- LRBA (LPS responsive beige-like anchor protein)
- MBNL2 (muscleblind like splicing regulator 2)
- TBC1D22A (TBC1 domain family member 22A)

Decreased expression (100):
GAPDH, FTL, MT2A, EGR1, RPS19, TMSB10, ACTG1, FOSL1, RPLP2, ITGB8, RPL28, MT1X, RPL32, RPS11, PPDPF, FTH1, SNX9, RHEX, CLDN4, FLNA, CCNL1, UGCG, SPINT2, B2M, RPS13,
TUBB4B, ICAM1, PFN1, CDCP1, TAPBP, TPI1, PTBP3, PCBP2, RPS21, ADAM9, RPLP1, MYH9, RAB7A, AGRN, GSTP1, RPL35, LOC112694756, RPS5, RPS23, DCBLD2, AXL, PNISR, ATP5F1B, CAPNS1, RPS15,
EEF2, RPL8, RPS29, ITPR3, BCL2L1, RPS16, RPS4X, DDX17, LAMA5, RPL19, PKM, CCNI, KIF18B, WASF2, ITGA3, BARD1, FOXM1, RNF213, TMBIM6, SREK1, UBE2D3, TAGLN2, PPP1R13L, RPLP0, CYB5R3,
RPS10, VEZT, ARHGAP26, TNPO3, TRA2B, COX4I1, TNFAIP2, S100A9, PTPN12, DHRS3, BAZ2A, GPX4, TUBA1B, GAS2L3, H3-3B, NFKBIA, MIS18BP1, SLC25A37, DHRS2, ADNP, PTPN3, SLC25A5, ADAR, PIAS1, RPL21

Gene set: Berberine (chloride hydrate)_HEC-1-A
Berberine (chloride hydrate) perturbation in HEC-1-A cell line (Tahoe Therapeutics)
